Set: CPC014 VCAP 6H-s1095-10.0
Species: Homo sapiens
Database: Enrichr library LINCS L1000 Chem Pert
Set type: genes differentially expressed after treatment with a drug or compound
Resource: https://clue.io/

Up-regulated or higher (80):
- ADH5 (alcohol dehydrogenase 5 (class III), chi polypeptide)
- AHCYL2 (adenosylhomocysteinase like 2)
- AKAP9 (A-kinase anchoring protein 9)
- AKR1C3 (aldo-keto reductase family 1 member C3)
- ALAS1 (5'-aminolevulinate synthase 1)
- ANKRA2 (ankyrin repeat family A member 2)
- ANP32A (acidic nuclear phosphoprotein 32 family member A)
- APIP (APAF1 interacting protein)
- APOE (apolipoprotein E)
- ARHGAP33 (Rho GTPase activating protein 33)
- ARHGAP35 (Rho GTPase activating protein 35)
- ARID1A (AT-rich interaction domain 1A)
- ASIC2 (acid sensing ion channel subunit 2)
- ATP6V0A2 (ATPase H+ transporting V0 subunit a2)
- ATXN2L (ataxin 2 like)
- AURKA (aurora kinase A)
- AVP (arginine vasopressin)
- BEST2 (bestrophin 2)
- BFSP2 (beaded filament structural protein 2)
- C10orf95 (chromosome 10 open reading frame 95)
- C11orf71 (chromosome 11 open reading frame 71)
- C1QA (complement C1q A chain)
- C1QB (complement C1q B chain)
- CACNA1D (calcium voltage-gated channel subunit alpha1 D)
- CCDC144A (coiled-coil domain containing 144A)
- CCDC59 (coiled-coil domain containing 59)
- CCKBR (cholecystokinin B receptor)
- CCR1 (C-C motif chemokine receptor 1)
- CCR9 (C-C motif chemokine receptor 9)
- CDO1 (cysteine dioxygenase type 1)
- CEP72 (centrosomal protein 72)
- CEP85 (centrosomal protein 85)
- CHRDL1 (chordin like 1)
- CLEC4A (C-type lectin domain family 4 member A)
- COCH (cochlin)
- COL18A1 (collagen type XVIII alpha 1 chain)
- COPS7B (COP9 signalosome subunit 7B)
- CPNE6 (copine 6)
- CTAG2 (cancer/testis antigen 2)
- DCLK1 (doublecortin like kinase 1)
- DDX52 (DExD-box helicase 52)
- DHRS12 (dehydrogenase/reductase 12)
- DHX38 (DEAH-box helicase 38)
- DMTN (dematin actin binding protein)
- DNASE1L3 (deoxyribonuclease 1L3)
- DUSP1 (dual specificity phosphatase 1)
- DYNLL1 (dynein light chain LC8-type 1)
- EPB41L1 (erythrocyte membrane protein band 4.1 like 1)
- EPS8L1 (EPS8 signaling adaptor L1)
- ESYT1 (extended synaptotagmin 1)
- ETAA1 (ETAA1 activator of ATR kinase)
- FOXN3 (forkhead box N3)
- GADD45A (growth arrest and DNA damage inducible alpha)
- GHR (growth hormone receptor)
- GNAI3 (G protein subunit alpha i3)
- GOLGA1 (golgin A1)
- ISOC1 (isochorismatase domain containing 1)
- KCTD14 (potassium channel tetramerization domain containing 14)
- KHDRBS3 (KH RNA binding domain containing, signal transduction associated 3)
- LEPR (leptin receptor)
- LILRA6 (leukocyte immunoglobulin like receptor A6)
- MAP3K4 (mitogen-activated protein kinase kinase kinase 4)
- NUBP2 (NUBP iron-sulfur cluster assembly factor 2, cytosolic)
- P4HTM (prolyl 4-hydroxylase, transmembrane)
- PAGR1 (PAXIP1 associated glutamate rich protein 1)
- PATJ (PATJ crumbs cell polarity complex component)
- PIN1P1 (peptidylprolyl cis/trans isomerase, NIMA-interacting 1 pseudogene 1)
- PLS1 (plastin 1)
- POU3F2 (POU class 3 homeobox 2)
- PPIL2 (peptidylprolyl isomerase like 2)
- PRCP (prolylcarboxypeptidase)
- PRY (PTPN13 like Y-linked)
- PTPRF (protein tyrosine phosphatase receptor type F)
- RASA1 (RAS p21 protein activator 1)
- RPS6KA1 (ribosomal protein S6 kinase A1)
- SRCAP (Snf2 related CREBBP activator protein)
- STK10 (serine/threonine kinase 10)
- STUM (stum, mechanosensory transduction mediator homolog)
- TMEM223 (transmembrane protein 223)
- WASHC3 (WASH complex subunit 3)

Down-regulated or lower (68):
AASDHPPT, ACSL5, ACTR2, ADGRE3, AKT1, ALX3, ARID4B, ASGR1, ASPN, AURKA, B3GALT1, B4GALT7, BBIP1, BECN1, CADM4, CAMK2G, CCDC88A, CHD3, CLCA1, CROCC, CTNND1, CYP2A7P1, DAXX, DCAF11, DDX3X,
DEGS1, DHRS2, DKK3, DMAC2L, DSP, EFCAB14, ELAVL1, ELK4, ERG28, FASTKD2, FHL1, GPR161, H3C8, HHEX, HILPDA, HLA-DMA, HRH3, ICAM1, LINC01565, LRP10, LYRM1, METRN, MOG, MYL9, NMT1,
NOSIP, NUP133, NUP93, OXCT1, P2RY13, P3H2, PCM1, PMM2, PRDX6, PTPRJ, RFX5, SHB, SMNDC1, SPTAN1, STAT5B, TRAPPC6A, TUBB6, VPS72
